Organism: Mus musculus
Source: Enrichr library Gene Perturbations from GEO
Set type: genes differentially expressed after knockdown, knockout, mutation or overexpression of the named gene
Resource: http://www.ncbi.nlm.nih.gov/geo/

Up-regulated or higher (225):
2010109A12Rik, 4930453N24Rik, 4930555G01Rik, 4931406H21Rik, 5530400C23Rik, 6330407A03Rik, 7330403C04Rik, Acp5, Adam9, Akr1b10, Alkbh6, Antxr2, Anxa1, Arl2bp, As3mt, Atox1, BC005685, BC018473, BC031361, Bckdhb, Bet1l, Bhlhe41, Btla, C330018D20Rik, Capns1,
Ccr5, Cd200, Cd69, Cd72, Cdc26, Cecr2, Cenph, Cenpu, Cep192, Cep78, Cfap68, Ciart, Cks2, Clcn5, Cnih2, Copg2, Ctse, Cxcr4, Cyb5r3, Cyp39a1, Dcps, Ddit4, Ddx50, Defb5, Dmxl1,
Dnah8, Dpy19l4, Dram2, E330037G11Rik, Eid3, Elac1, Emb, Eno1, Entpd1, Epm2aip1, Erdr1x, Ergic1, Fahd1, Fhl3, Fkbp5, Flicr, Fmr1, Gbp2, Gdpd3, Gkap1, Glo1, Gm12191, Gm12238, Gm13375, Gm2237,
Gm4884, Gnaq, Gprc5b, Gtf2a2, H1f2, H2-Ea, H4c6, H4c9, Herc6, Hmgn3, Hs3st1, Ifi211, Ifit3, Ifit3b, Ints2, Jchain, Klk1b22, Lage3, Lcorl, Leprotl1, Lilra6, Lypla1, Magohb, Map3k5, Marcks,
Mblac2, Mela, Mir103-2, Mir15a, Mir1839, Mir186, Mir19a, Mir19b-1, Mir1a-2, Mir20a, Mir302b, Mir32, Mir374b, Mir505, Mir669b, Mir681, Mmgt2, Mospd1, Mospd2, Mrpl17, Mrps10, Mrps26, Mtx2, Nfam1, Niban3,
Nod1, Nutf2, Nxpe2, Nxt2, Oser1, Pcp4, Pdcd4, Pdpr, Pex7, Phf23, Pik3ip1, Pip5k1b, Pira11, Pira2, Plgrkt, Pnpla2, Ppih, Praf2, Primpol, Prmt1, Ptger4, Ptms, Ptpn14, Ptpn22, Pxdc1,
Rexo2, Rnf169, Rnu12, Rrp1b, S1pr3, Cd36, Scarna8, Sla, Sepsecs, Serpina1c, Serpinb1a, Sesn1, Sft2d3, Sgk3, Slc10a7, Slc15a2, Slc16a7, Slc25a2, Slc25a53, Slc9c1, Slfn8, Smc6, Snora19, Snora21, Snora24, Snora2b,
Snora69, Snord15b, Snord3b4, Snord52, Snord58b, Snord68, Snord73b, Snrpa1, Snrpb2, Spata24, Spmap1, Ssr2, St6galnac1, St6galnac2, Surf4, Sympk, Taf10, Tecr, Tex38, Tlr6, Tm2d1, Tmem106b, Tmem19, Tmx4, Tnfsf10,
Trmt10b, Tsc22d3, Tsga13, Ttll1, Tubg1, Tyw5, Uck2, Usp3, Vcl, Xist, Xlr, Xpnpep3, Zfp1, Zfp229, Pex1, Zfp36l2, Zfp414, Zfp52, Zfp54, Zfp60, Zfp626, Zfp810, Zfp948, Zkscan16

Down-regulated or lower (374):
1500002F19Rik, 2610524H06Rik, 5730455P16Rik, 9430025C20Rik, AA388235, AB010352, Abcb1b, Abhd6, Acadl, Acot9, Acsl5, Adam19, Adat1, Alg6, Amn1, Ap1s2, Ap1s3, Apobec3, Apoo, Arl5b, Arl6ip6, Atg14, Atg4c, Auh, AW549877,
B230307C23Rik, B230325K18Rik, B3galt2, Babam1, BC017643, BC051142, BC065397, BC094916, Bcl6, Bcl9, Bex3, Ca15, Cables2, Carf, Carmil1, Casp1, Casp4, Catsper2, Ccdc112, Ccdc71l, Ccne2, Ccnyl1, Ccr6, Cct5, Cd48,
Cd55b, Cd84, Cdc27, Cdkl5, Cdyl, Ceacam1, Cenpq, Cep162, Cep44, Cers4, Cfap96, Cflar, Chil5, Chmp3, Chordc1, Clec12a, Cmtr2, Crisp3, Cst3, Ctns, Ctsk, Cyb5d1, Cyp2a22, D130062J21Rik, D3Ertd751e,
D630004N19Rik, D730005E14Rik, Ddx3y, Dennd10, Dhx40, Dipk1a, Dnajb1, Dnajc18, Drc8, Dynll2, Eapp, Echdc1, Efcab7, Ehd4, Eif2ak2, Eif2s3y, Ell2, Eps8l1, Ermp1, Etv6, Fam169b, Fbxo28, Fyb1, Gapt, Gbp4,
Gbp9, Gch1, Gcnt1, Get3, Ggps1, Gid4, Glmn, Gm10551, Gm11517, Gm20274, Gnpnat1, Gpd2, Gpr171, Gpr174, Gskip, Gstp2, Gtf3c2, Gvin-ps5, Gvin-ps6, Gzma, H3c15, H60b, Hacd2, Haus1, Hbb-bt,
Hepacam2, Hif1an, Higd1a, Hspa1l, Hspa4l, Hsph1, Icosl, Ifi209, Ifi213, Ifnk, Igha, Igkj1, Igkv4-91, Igkv5-43, Igkv6-15, Igkv9-120, Il5ra, Il9r, Rif1, Irgm2, Isy1, Itgb7, Jhy, Katnbl1, Kbtbd3,
Kctd4, Kdg4, Kmo, Kynu, Lacc1, Ldah, Lgals1, Lgmn, Lilrb4a, Lmbrd2, LOC102633384, Lrrc8c, Lrrk2, Ltap1, Ly6a, Ly6d, Mad2l1, Mad2l1bp, Mapda, Marveld2, Mbnl3, Mcts2, Mdc1, Med21, Med6,
Mepce, Mettl28, Mgst2, Micu3, Mims1, Mir15b, Mir16-1, Mir18, Mir28a, Mir340, Mir350, Mirlet7f-1, Mob1b, Mgat2, Mrpl22, Mrpl23, Mrpl32, Mrps12, Mrps18c, Mrps33, Mtres1, Mtrf1l, N4bp2l2, Nabp1, Naip5,
Ndc80, Ndufb10, Nifk, Nmt2, Nqo2, Nucks1, Nup133, Ofd1, Ogfrl1, Oma1, Or1o3, Or1o4, Or4k39, Or5k1, Or6c6c, P2ry10b, Pank3, Parp14, Parp3, Pcgf1, Pdcd6, Pdhb, Pdia6, Pdxdc1, Pepd,
Pfdn6, Pggt1b, Phactr4, Phf11c, Phf20l1, Phf5a, Phxr2, Phyh, Pigh, Pik3c2a, Platr8, Plbd1, Polr2i, Polr2l, Pot1a, Ppp1r9b, Ppp2r5e, Ppp4c, Prim1, Prorsd1, Prps1l3, Prpsap1, Psmb3, Pttg1, Qser1,
Rab11fip2, Rab12, Rab18, Rab9, Rad9b, Rars2, Rasgef1b, Rbm41, Rcor1, Rdh12, Rfc3, Rhebl1, Ripk2, Rnaseh2b, Rnf19a, Rplp1, Rrs1, Rsu1, Sec23b, Sema5a, Spic, Serpini1, Sfmbt1, Sike1, Slc1a5,
Slc25a32, Slc2a1, Slc30a4, Slc35c1, Slc4a7, Slfn5, Smc2, Smim7, Snora20, Snora30, Snora34, Snora44, Snora5c, Snord1b, Snord33, Snord34, Snord35b, Snord37, Snord38a, Snord3a, Snord49b, Snord61, Snord73a, Snord85, Snx6,
St7l, Stard3nl, Stard6, Sting1, Stk3, Suv39h2, Syne2, Tacstd2, Tasl2, Tatdn1, Tbc1d25, Tent5a, Terf1, Tgds, Thap6, Tlr7, Tmem128, Tmem229b, Tmem60, Tmem68, Tmem69, Tmem71, Tpd52, Traf1, Trafd1,
Tram1, Trappc2b, Trim12a, Trim13, Trim30b, Trim30d, Trim34a, Trim5, Trps1, Ttc9c, Tyw2, Uba6, Utp18, Uty, V165-D-J-C mu, Vmn1r48, Vmn2r96, Vpreb3, Washc4, Xbp1, Xylt1, Zbtb11, Zbtb43, Zcchc9, Zfp119b,
Zfp125, Zfp260, Zfp268, Zfp317, Zfp39, Zfp398, Zfp429, Zfp455, Zfp472, Zfp566, Zfp600, Zfp639, Zfp758, Zfp770, Zfp825, Zfp85, Zfp87, Zfp874a, Zfp943, Zfp949, Zfp950, Zfp980, Zfp986, Zscan29

Set: Irf8 KO mouse GSE24972 sample 2998
Study: GSE24972
